Set: BRD-K23075656
Species: Homo sapiens
Database: Harmonizome dataset LINCS L1000 CMAP Chemical Perturbation Consensus Signatures
Set type: small molecule perturbation
Association: gene-small molecule associations by differential expression of gene following small molecule perturbation
Measurement: gene expression by L1000 assay

Increased expression (240):
AGL, ZNF395, CHN2, ERBB4, PSMD5, FPR2, PDLIM3, GALNT1, AOAH, PLBD1, DPM3, IL1RN, SMPX, CASQ2, AAK1, TREM1, OMD, HTRA1, HOXA2, MAP2K4, PDS5B, DUSP22, PLN, AQP9, DLG2,
NLRP3, VCAM1, LDB3, CSTA, BICRAL, CERK, PYGM, MYBPC2, ASPN, PRKAB2, PID1, COL11A1, CLEC7A, ATP5ME, SLC14A1, PCGF3, CSF3R, ZMYM2, SLC12A6, GZMH, DHPS, MYOM2, BCL2A1, RRM2, NAA50,
TNFAIP6, ANKRD2, TZMP1, ATP11B, FOLR3, DHRS7B, CRTAM, MOK, RNASEH2B, RESF1, FGF7, GYG1, NDST3, PARP8, STK38L, XPO4, TMEM35A, PPP2R2A, ZNF24, CBX7, PPP3CB, NEUROD1, TUT7, REG1B, CCN6,
FBXO28, METTL22, PTPN22, LRRC15, POLQ, MAN1A2, VNN2, NIF3L1, AMPD1, SERPINF1, ERLIN2, TRDN, LHPP, RABGAP1L, CCNB2, HSD17B6, APOBEC2, ATP1B4, OLFML1, CYRIA, RNF44, CSRP3, ABCC9, DUT, DUSP26,
THY1, ITGAM, JUP, PARK7, HMGCR, COMP, HEXA, CCNB1, RSBN1, FPR1, CDC27, HIC2, PIGV, REG1A, IAPP, UPK1A, SMYD3, MYF6, APOBEC3A, APTX, SULF1, PRR5, FCN1, IGSF6, STX8,
SHQ1, PTPRD, PRPH2, APOM, CAMKK2, CLEC5A, TMEM11, CAAP1, CLEC4E, DGKB, MEIS2, MYCN, CACNA1A, PTPRN, LILRA2, THYN1, LRCH1, ASB8, DACT1, REG3A, MAN2A2, CD244, AMT, NOP10, NEB,
POLR3B, MYOZ1, ARB2A, ITGA8, CASQ1, CERT1, MAP3K20, CNKSR2, ECM2, ZIC3, KIAA0232, SNAP29, BTBD8, PAN2, PIAS2, TLR1, COL8A2, SOCS5, MLLT3, UBE2G1, GAN, KCNAB1, MTMR6, PMFBP1, ASGR1,
MYT1L, MRPL40, SORL1, ADGRE3, CCL16, MYLK, SUPT4H1, UTF1, NINJ2, RACGAP1, GZMK, ST18, OLFM4, MRPS22, SERTAD3, HCRTR2, PDE5A, RUSC2, SOX15, KLHL41, MRPL57, ANKRD34C, RYR3, JMJD4, SNAP91,
THPO, DENND1A, AGO4, MTMR9, RCAN2, FCGR3B, PAGE4, PADI4, MCAT, MYH2, CDK14, HAS1, BIK, KCNJ12, YARS2, UFL1, MINPP1, TPM3, MYO1F, F10, GFI1B, AUNIP, LINC00339, NUP133, NIPSNAP3B,
STAMBP, CKAP2, HMMR, KCNMB1, MRPL48, PTPRCAP, ZCCHC10, CEBPD, GLUD1, LMOD1, ADGRE2, ADCYAP1, TTN, INTS6, RFC3

Decreased expression (182):
AKT1 MKRN3 SEMA3G PGRMC1 FAT1 SDHA SRPX ABCA3 PMP2 DOCK1 FUT2 CD151 CIB2 PDCD6IP SLC67A1 FRMD4A GCNT3 LRIG1 KCNA4 VPS13D SCAMP3 C1QL1 XPO6 KDM4B LIG1
GPR143 HTATIP2 MAN2B1 NOS3 ADCYAP1R1 CTNNA1 UBAP2L CS ASAP3 TYR CCL2 RHOG LPCAT3 TRPC4AP IER3 TM7SF2 ANXA5 RETSAT HKDC1 CH25H INPP1 TSPAN3 ENTREP3 DLL3 PAPPA
PDIA5 BAG1 HNRNPF RPS2 SYNGR2 CSNK2A1 PSAP AP1B1 DLG5 SEMA3B SEMA4F CLK2 AQP5 HDAC11 SAV1 SCNN1B CLUHP3 MALL ARSD NCOR2 ASTN2 CDH5 PDGFB DAB2 SDHAP1
PLCG1 PTTG1IP DYNC1H1 SLC7A6 PRKDC ARFIP2 HLA-DPA1 MFNG RACK1 SAE1 YWHAB MIA MCOLN3 TRAM2 CASK MORC4 MYC CEP170B CHST3 MED1 PMVK TAGLN2 YWHAQ UGP2 MDK
TPH1 RASA3 SPINK5 SLC25A5 STARD3 SEC23IP ANKFY1 RBM17 FLVCR2 L3MBTL1 TDP1 TFPI2 INF2 SNX19 IKBKB ADAM15 DNM1 TSC22D4 RHOC EPO WWC1 XPC MAVS CDC25B SSRP1
PLP1 RPS6KA1 TRPV4 MVP RHOA STXBP1 PCDH9 APLP2 RAPSN NECTIN2 TCOF1 HLA-DMA NAAA ZNF324B TUBA3D KDELR1 UXS1 ASAP1 ARHGEF15 PRNP GFUS RNF24 WDR48 LOC202181 RASGRF1
CCND3 IGSF9B LYVE1 GORASP2 LAPTM5 MEGF8 NASP VDAC2 MAS1 SLC22A5 PEG10 LAMP1 PSMD8 HNRNPDL FAM124B PYGL BCAR3 ATP1A1 SCARB1 EFNB3 SIRT6 SLC67A1-AS PROCR ALDH18A1 SPTLC2
TPP1 CX3CL1 KLF6 SLC43A3 NFIC RAMP3 HIP1
